Set: CPC004 HCC515 6H-ketorolac tromethamine-10.0
Species: Homo sapiens
Database: Enrichr library LINCS L1000 Chem Pert
Set type: genes differentially expressed after treatment with a drug or compound
Resource: https://clue.io/

Up-regulated or higher (100):
- CLCNKB (chloride voltage-gated channel Kb)
- CDC14A (cell division cycle 14A)
- EHD2 (EH domain containing 2)
- CACNG4 (calcium voltage-gated channel auxiliary subunit gamma 4)
- CARHSP1 (calcium regulated heat stable protein 1)
- CYTH1 (cytohesin 1)
- DPYSL4 (dihydropyrimidinase like 4)
- EFCAB14 (EF-hand calcium binding domain 14)
- RNF34 (ring finger protein 34)
- TAF6 (TATA-box binding protein associated factor 6)
- AP3S2 (adaptor related protein complex 3 subunit sigma 2)
- COL4A3 (collagen type IV alpha 3 chain)
- PATJ (PATJ crumbs cell polarity complex component)
- CYP1A2 (cytochrome P450 family 1 subfamily A member 2)
- ANXA7 (annexin A7)
- IL12A (interleukin 12A)
- MBNL1 (muscleblind like splicing regulator 1)
- IL16 (interleukin 16)
- PRDM10 (PR/SET domain 10)
- HEXIM1 (HEXIM P-TEFb complex subunit 1)
- AMDHD2 (amidohydrolase domain containing 2)
- ADA (adenosine deaminase)
- HNRNPR (heterogeneous nuclear ribonucleoprotein R)
- NPHP4 (nephrocystin 4)
- ARID5B (AT-rich interaction domain 5B)
- FN1 (fibronectin 1)
- DNAJC6 (DnaJ heat shock protein family (Hsp40) member C6)
- DKFZP434A062 (uncharacterized LOC26102)
- ADRA2B (adrenoceptor alpha 2B)
- CASC3 (CASC3 exon junction complex subunit)
- NCAPD2 (non-SMC condensin I complex subunit D2)
- FAH (fumarylacetoacetate hydrolase)
- ARFIP1 (ARF interacting protein 1)
- KIAA0509
- GALR2 (galanin receptor 2)
- REEP4 (receptor accessory protein 4)
- COPZ2 (coat protein complex I subunit zeta 2)
- TDP2 (tyrosyl-DNA phosphodiesterase 2)
- NPM1 (nucleophosmin 1)
- ACAA2 (acetyl-CoA acyltransferase 2)
- ADGRG1 (adhesion G protein-coupled receptor G1)
- CCNB2 (cyclin B2)
- NPAS2 (neuronal PAS domain protein 2)
- OR10J1 (olfactory receptor family 10 subfamily J member 1)
- C2orf68 (chromosome 2 open reading frame 68)
- PRCP (prolylcarboxypeptidase)
- INVS (inversin)
- ERG28 (ergosterol biosynthesis 28 homolog)
- CD4 (CD4 molecule)
- FBXO21 (F-box protein 21)
- WIPF2 (WAS/WASL interacting protein family member 2)
- TIPARP (TCDD inducible poly(ADP-ribose) polymerase)
- APOBEC3B (apolipoprotein B mRNA editing enzyme catalytic subunit 3B)
- HFE (homeostatic iron regulator)
- LGI1 (leucine rich glioma inactivated 1)
- HTR5A (5-hydroxytryptamine receptor 5A)
- HS3ST3A1 (heparan sulfate-glucosamine 3-sulfotransferase 3A1)
- BEX4 (brain expressed X-linked 4)
- CPOX (coproporphyrinogen oxidase)
- FRZB (frizzled related protein)
- EPS8 (EGFR pathway substrate 8, signaling adaptor)
- PTGDR (prostaglandin D2 receptor)
- BCAP29 (B cell receptor associated protein 29)
- GINS3 (GINS complex subunit 3)
- GNL3L (G protein nucleolar 3 like)
- PCM1 (pericentriolar material 1)
- GLP2R (glucagon like peptide 2 receptor)
- APBA1 (amyloid beta precursor protein binding family A member 1)
- PTPRO (protein tyrosine phosphatase receptor type O)
- CACNG5 (calcium voltage-gated channel auxiliary subunit gamma 5)
- APOBEC3A (apolipoprotein B mRNA editing enzyme catalytic subunit 3A)
- BTF3P11 (basic transcription factor 3 pseudogene 11)
- NUBP2 (NUBP iron-sulfur cluster assembly factor 2, cytosolic)
- KANSL1L (KAT8 regulatory NSL complex subunit 1 like)
- AURKA (aurora kinase A)
- ITPR2 (inositol 1,4,5-trisphosphate receptor type 2)
- C1orf35 (chromosome 1 open reading frame 35)
- KLHL26 (kelch like family member 26)
- APOE (apolipoprotein E)
- CHCHD7 (coiled-coil-helix-coiled-coil-helix domain containing 7)
- KLHL20 (kelch like family member 20)
- EDA (ectodysplasin A)
- TBC1D1 (TBC1 domain family member 1)
- NPBWR2 (neuropeptides B and W receptor 2)
- ZSCAN32 (zinc finger and SCAN domain containing 32)
- P2RY2 (purinergic receptor P2Y2)
- CCDC59 (coiled-coil domain containing 59)
- PRDM16 (PR/SET domain 16)
- LAP3 (leucine aminopeptidase 3)
- C11orf71 (chromosome 11 open reading frame 71)
- ST3GAL6 (ST3 beta-galactoside alpha-2,3-sialyltransferase 6)
- INPP5B (inositol polyphosphate-5-phosphatase B)
- CYP51A1 (cytochrome P450 family 51 subfamily A member 1)
- AFF3 (ALF transcription elongation factor 3)
- PMP22 (peripheral myelin protein 22)
- PTH (parathyroid hormone)
- BTBD2 (BTB domain containing 2)
- TRIM13 (tripartite motif containing 13)
- INF2 (inverted formin 2)
- ADH5 (alcohol dehydrogenase 5 (class III), chi polypeptide)

Down-regulated or lower (45):
CIB2 ARHGAP25 CLDN7 IPO9 SZRD1 ZPBP ZSCAN12 KEAP1 BBS7 ATP2C1 ATXN7L1 ZNHIT2 APOOL ADSS2 SH3BP5 GARRE1 HFE CD84 SGF29 XBP1 EHD3 AMACR OR2W1 FAM149B1 ZNF93
CPNE6 SPAG7 HSD17B12 TFAP2A JPT2 DLEC1 ALX3 ZNHIT1 ZYX ZRSR2 HCG4 CARMIL1 ATRX ZZEF1 BHLHE40 AKR1B1 CREM ZSCAN16 CD164 HDLBP
